CPC005 MCF7 6H-zm 39923 hydrochloride-10.0
Homo sapiens, Enrichr library LINCS L1000 Chem Pert

Set type: genes differentially expressed after treatment with a drug or compound
Resource: https://clue.io/

Up-regulated or higher (26):
- AASS (aminoadipate-semialdehyde synthase)
- ABCG1 (ATP binding cassette subfamily G member 1)
- ALDOB (aldolase, fructose-bisphosphate B)
- ALOX5 (arachidonate 5-lipoxygenase)
- ANKRD12 (ankyrin repeat domain 12)
- APMAP (adipocyte plasma membrane associated protein)
- ATP6V1E1 (ATPase H+ transporting V1 subunit E1)
- CBLB (Cbl proto-oncogene B)
- CCL5 (C-C motif chemokine ligand 5)
- CD81 (CD81 molecule)
- CLN3 (CLN3 lysosomal/endosomal transmembrane protein, battenin)
- CRY2 (cryptochrome circadian regulator 2)
- DICER1 (dicer 1, ribonuclease III)
- DTL (denticleless E3 ubiquitin protein ligase adapter)
- EP300 (EP300 lysine acetyltransferase)
- GATA1 (GATA binding protein 1)
- GNAT1 (G protein subunit alpha transducin 1)
- HADHA (hydroxyacyl-CoA dehydrogenase trifunctional multienzyme complex subunit alpha)
- LOXL1 (lysyl oxidase like 1)
- METTL4 (methyltransferase 4, N6-adenosine)
- NOC2L (NOC2 like nucleolar associated transcriptional repressor)
- PTK2B (protein tyrosine kinase 2 beta)
- RPAP1 (RNA polymerase II associated protein 1)
- SYNGR3 (synaptogyrin 3)
- TMEM109 (transmembrane protein 109)
- TMEM267 (transmembrane protein 267)

Down-regulated or lower (19):
- ABCA5 (ATP binding cassette subfamily A member 5)
- ABCA6 (ATP binding cassette subfamily A member 6)
- APOC1 (apolipoprotein C1)
- CEP72 (centrosomal protein 72)
- PPIB (peptidylprolyl isomerase B)
- PPID (peptidylprolyl isomerase D)
- REEP4 (receptor accessory protein 4)
- SPINK2 (serine peptidase inhibitor Kazal type 2)
- TP53BP1 (tumor protein p53 binding protein 1)
- WNT7A (Wnt family member 7A)
- XK (X-linked Kx blood group antigen, Kell and VPS13A binding protein)
- YRDC (yrdC N6-threonylcarbamoyltransferase domain containing)
- ZNF783 (zinc finger protein 783)
- ZNF79 (zinc finger protein 79)
- ZNHIT2 (zinc finger HIT-type containing 2)
- ZNHIT3 (zinc finger HIT-type containing 3)
- ZNHIT6 (zinc finger HIT-type containing 6)
- ZSCAN12 (zinc finger and SCAN domain containing 12)
- ZSCAN16 (zinc finger and SCAN domain containing 16)
